Gene list: LJP006 MCF10A 3H-BI-2536-0.12
Species: Homo sapiens
Database: Enrichr library LINCS L1000 Chem Pert
Set type: genes differentially expressed after treatment with a drug or compound
Resource: https://clue.io/

Up-regulated or higher (49):
- AGT (angiotensinogen)
- AQP1 (aquaporin 1 (Colton blood group))
- ASS1 (argininosuccinate synthase 1)
- BEX1 (brain expressed X-linked 1)
- CCDC85B (coiled-coil domain containing 85B)
- CDKN1A (cyclin dependent kinase inhibitor 1A)
- CFB (complement factor B)
- CKB (creatine kinase B)
- COL11A1 (collagen type XI alpha 1 chain)
- CRYAB (crystallin alpha B)
- CXCL8 (C-X-C motif chemokine ligand 8)
- DCXR (dicarbonyl and L-xylulose reductase)
- DDX3Y (DEAD-box helicase 3 Y-linked)
- DNAJB1 (DnaJ heat shock protein family (Hsp40) member B1)
- DNAJC12 (DnaJ heat shock protein family (Hsp40) member C12)
- EDNRB (endothelin receptor type B)
- EIF5A (eukaryotic translation initiation factor 5A)
- FGFR2 (fibroblast growth factor receptor 2)
- GREM1 (gremlin 1, DAN family BMP antagonist)
- GSTM3 (glutathione S-transferase mu 3)
- H2BC12 (H2B clustered histone 12)
- H2BC12L (H2B clustered histone 12 like)
- HSPB8 (heat shock protein family B (small) member 8)
- IFI6 (interferon alpha inducible protein 6)
- IFIT1 (interferon induced protein with tetratricopeptide repeats 1)
- ISG15 (ISG15 ubiquitin like modifier)
- KCNJ16 (potassium inwardly rectifying channel subfamily J member 16)
- KIF2C (kinesin family member 2C)
- MAGEA12 (MAGE family member A12)
- MAGEA3 (MAGE family member A3)
- MAGEA6 (MAGE family member A6)
- MAGED1 (MAGE family member D1)
- MAOB (monoamine oxidase B)
- MCAM (melanoma cell adhesion molecule)
- METRN (meteorin, glial cell differentiation regulator)
- MMP1 (matrix metallopeptidase 1)
- NGRN (neugrin, neurite outgrowth associated)
- NR2F2 (nuclear receptor subfamily 2 group F member 2)
- PAPSS2 (3'-phosphoadenosine 5'-phosphosulfate synthase 2)
- RNF128 (ring finger protein 128)
- SDC2 (syndecan 2)
- SECISBP2L (SECIS binding protein 2 like)
- SERPINA3 (serpin family A member 3)
- SERPINA5 (serpin family A member 5)
- SLC2A3 (solute carrier family 2 member 3)
- TIMP3 (TIMP metallopeptidase inhibitor 3)
- TTR (transthyretin)
- ZFP36 (ZFP36 zinc finger CCCH-type)
- ZIC1 (Zic family zinc finger 1)

Down-regulated or lower (41):
- ACSL5 (acyl-CoA synthetase long chain family member 5)
- ADGRE5 (adhesion G protein-coupled receptor E5)
- ADRB2 (adrenoceptor beta 2)
- AKR1C1 (aldo-keto reductase family 1 member C1)
- AKR1C2 (aldo-keto reductase family 1 member C2)
- AKR1C3 (aldo-keto reductase family 1 member C3)
- ALCAM (activated leukocyte cell adhesion molecule)
- ALDH3A1 (aldehyde dehydrogenase 3 family member A1)
- AMPD3 (adenosine monophosphate deaminase 3)
- ANXA3 (annexin A3)
- AUTS2 (activator of transcription and developmental regulator AUTS2)
- C2CD2 (C2 calcium dependent domain containing 2)
- CA12 (carbonic anhydrase 12)
- CBR3 (carbonyl reductase 3)
- CD24 (CD24 molecule)
- DACH1 (dachshund family transcription factor 1)
- EGFR (epidermal growth factor receptor)
- EMX2 (empty spiracles homeobox 2)
- EREG (epiregulin)
- GALNT7 (polypeptide N-acetylgalactosaminyltransferase 7)
- GUCY1A1 (guanylate cyclase 1 soluble subunit alpha 1)
- HBB (hemoglobin subunit beta)
- HMGA2 (high mobility group AT-hook 2)
- HOXA10 (homeobox A10)
- IL1B (interleukin 1 beta)
- JADE2 (jade family PHD finger 2)
- KLF5 (KLF transcription factor 5)
- KYNU (kynureninase)
- MECOM (MDS1 and EVI1 complex locus)
- MYC (MYC proto-oncogene, bHLH transcription factor)
- N4BP2L1 (NEDD4 binding protein 2 like 1)
- PDXK (pyridoxal kinase)
- PTGES (prostaglandin E synthase)
- RAD23B (RAD23 nucleotide excision repair protein B)
- SEMA3C (semaphorin 3C)
- SLC35F2 (solute carrier family 35 member F2)
- SLC39A8 (solute carrier family 39 member 8)
- SLC7A1 (solute carrier family 7 member 1)
- SMYD2 (SET and MYND domain containing 2)
- TACSTD2 (tumor associated calcium signal transducer 2)
- XIST (X inactive specific transcript)
